Organism: Homo sapiens
Source: Harmonizome dataset LINCS L1000 CMAP CRISPR Knockout Consensus Signatures
Set type: gene perturbation
Association: gene-gene associations by differential expression of gene A following perturbation of gene B
Measurement: gene expression by L1000 assay

Increased expression (250):
IFI27, ISG15, HSPB1, IFIT1, MTUS1, IFI6, MX1, ASS1, IFI44L, HSPA1A, RGS5, MGLL, EEF1A2, HSPB8, S100P, CFB, BST2, AQP1, CD93, THBS4, IFI44, PLA2G2A, ABLIM1, VWF, MT1M,
CRYAB, SMC1A, LGALS4, CXCL14, H2AC6, IFIT3, SP110, C1S, LCP1, TFPI, SPINK1, ISG20, PROM1, AKR1B10, RSAD2, RFTN1, IFITM1, CDKN1A, CAMK2N1, GPX3, TNNT1, KLF2, CARMIL1, NRCAM, FCGBP,
PCK1, DEPP1, CDH5, FTH1, C3, HERC6, PARP12, LGALS3BP, ABCA8, ASPN, MVP, TRIM22, RBM34, ASAP2, SAMSN1, LSM5, MX2, GPRC5A, SAT1, OAS1, ITIH5, MYBPC1, CA2, EFNA1, MYO1C,
MGP, AMDHD2, LXN, QPRT, JUND, SERPING1, CFI, ADH1B, ICAM2, KLF6, SYNM, IL32, TNNC1, HERC5, DDX60, CHP1, STOM, KLHL41, PCSK5, COX7A1, MCAM, ITGAV, ATF3, PLSCR4, HECA,
XAF1, LIMCH1, AHNAK2, DES, PALMD, PHF11, HOPX, MAB21L2, GRK5, COL14A1, FABP4, GOLGA8H, IFI35, XPO7, ADCY9, CRABP1, TNFAIP3, ADIRF, FABP1, ATP9A, FNDC3B, TNFRSF10B, MECOM, DAPK1, TM4SF4,
TRIM14, IRF9, CLIC5, PIK3IP1, RASSF2, TIMM22, KRT20, SERPINB1, INSR, AKAP12, PCDH17, IER5, ABCC3, IRF7, CD163, CLEC3B, MIR22HG, VAMP8, RAB40B, TMCC1, SPARCL1, KDSR, TSPAN8, PFKFB3, PNRC1,
TPM2, HTR2B, AKAP8, LAMP3, STAT1, ADRA2A, MAN1C1, CD36, APOLD1, DST, LGALS13, LEPROT, NUDT9, SLC2A10, ADAR, LRRFIP1, CDV3, MALL, ABAT, PLAAT3, RNASE1, TTN, ISCU, MDK, CXCL8,
SLN, PDE1A, PBX3, SMAD3, SP100, PLEKHA5, SAMD9, MBL2, THBD, SERPINA3, FHL1, MCL1, TRIM8, TNNI1, ANXA4, GRB14, ANPEP, PAPSS2, MYOT, CLDN5, PDGFRL, G0S2, BTG2, HBP1, PLAAT4,
RBMS1, TNNC2, HLA-B, RAB29, GOLM1, OAS3, CYTH1, C14orf132, A2M, TMEM140, FGB, UGT2B4, ZHX2, C1R, THBS2, ST6GAL1, PRRG1, MYOZ2, LGMN, ZNF423, MT1X, GBP2, MMD, SRPX, TMEM100,
SASH1, ZNF706, NT5E, MAB21L1, TMBIM1, DRAM1, SETBP1, ATP1A2, MAP3K7CL, CDH1, MAGED2, ABCG2, PNMA2, MYL2, FIS1, OASL, TPM3, RPS27L, MATN2, FN1, COL15A1, HMBOX1, PPBP, SST, HMGCS1

Decreased expression (248):
TMEM158, ADO, SLC37A4, GNAO1, NTS, CDC42EP3, CHAC1, H2AX, RRAGA, YME1L1, CCR2, CEMIP, MMP12, UBE2M, KDM5D, PGAM1, LMNB2, PKM, CEP15, PCP4, P3H2, BCL11A, QPCT, SLC15A2, ACAT2,
ITGAE, EIF1AY, KRT15, HS2ST1, ENO2, RRS1, TPI1, CSTA, PIN1, SPRY2, HK2, FGL2, PDHX, BIRC5, ACP3, FGR, MNAT1, RXRA, AUTS2, SHMT2, WFDC2, CD48, LRRC15, HBD, MYB,
BNIP3, TP63, BPI, RNASE2, MNDA, ALDH3A2, KCTD14, CHI3L1, NCAPD2, AURKB, SYT1, SNRPB, LGR5, CLGN, PTK2B, SLC47A1, SPTSSA, RANBP1, IDO1, CXCL9, FLOT2, GUSBP3, TFAM, PPP3CA, CAPN1,
HOXB6, CD1E, ENC1, PHB2, TM7SF2, FASN, PIEZO1, TESC, CCNB1IP1, RIPK4, LEF1, TPSAB1, CCR5, DACH1, DLGAP5, TLK2, CCNA2, GJA1, CST2, NOTCH2, RAD51C, IFT46, CCND2, NREP, RCAN1,
FSD1, CEACAM8, NT5DC2, CST4, RNF43, MARCHF1, ALCAM, PDP1, KIF15, TACSTD2, RPS5, CHIT1, CNPY3, PLPP3, TIMELESS, FGFR1, CD9, PRPF4, NPIPB3, CITED2, SLC1A5, THAP12, RPS6KC1, PPID, SERPINI1,
FCN1, DDX3Y, PAWR, CSRP3, CEP55, MIOS, KIF20A, TNFAIP2, FCER1A, LGALS2, RFC2, POLE, EPHA4, CASP10, COL9A2, PSRC1, ACO1, NCKIPSD, FST, ITGB3BP, ESR1, CLASRP, DUSP2, PPP3CB, SOCS2,
MLPH, FANCA, MAD2L1, HLA-DPA1, MYBL1, ZNF22, FBXL7, LRRC37A3, MTMR2, HOXB2, SNAP25, MARS1, SLC2A3, DHCR7, PHLDA1, PTPN22, ITPR1, HMGB1, PER3, WNT5B, GET1, LSM1, FAT2, ELP5, P2RY13,
DCXR, KCNN4, NIP7, APOD, DGKZ, NBPF10, TMEM126B, COL4A5, PIMREG, NR2F1, TRIM28, PSMB6, GOT2, BDNF, CST7, SDHAF3, SOSTDC1, KRT5, NOC3L, ASRGL1, ENO1, RBM14, IPO9, CASP2, PAICS,
NRN1, ID4, CNTNAP2, PRPF19, MPO, FOLR1, NFE2L3, HMGB3, IFT57, AGO3, BSCL2, YKT6, ARRB2, CLEC10A, ADORA2B, CD33, VSNL1, CCDC86, KIF1B, TFPI2, METAP1, MICAL2, HOXC6, GPM6A, PLAU,
ZNF274, MOK, SCGB1D2, HAS2, NEK2, REN, GSTA1, GNG4, DBF4, KYNU, AP2M1, PPM1H, LTA4H, ATP11B, KIF4A, IFNG, SRSF1, CLDN1, ADAM19, POLDIP3, ATP6V1D, DPAGT1, UBE2S

Gene set: CHIA
Link: https://ncbi.nlm.nih.gov/gene/27159
